# CRCGN010_HEPG2_24H:I08

Organism: Homo sapiens
Source: Harmonizome dataset Carcinogenome Chemical Perturbation Carcinogenicity Signatures
Set type: small molecule perturbation
Association: gene-small molecule perturbation associations by differential expression of gene following small molecule perturbation
Measurement: gene expression by L1000 assay

acetohexamide 10.48 um perturbation at 24 h in HEPG2 (Carcinogenome)

Increased expression (52):
- CBR3 (carbonyl reductase 3)
- GSTZ1 (glutathione S-transferase zeta 1)
- TIAM1 (TIAM Rac1 associated GEF 1)
- EPN2 (epsin 2)
- LOC122526780 (uncharacterized LOC122526780)
- CCNF (cyclin F)
- MEF2C (myocyte enhancer factor 2C)
- MLLT11 (MLLT11 transcription factor 7 cofactor)
- CXCL2 (C-X-C motif chemokine ligand 2)
- CLPX (caseinolytic mitochondrial matrix peptidase chaperone subunit X)
- EPHA3 (EPH receptor A3)
- NUDT9 (nudix hydrolase 9)
- ANO1 (anoctamin 1)
- INPP4B (inositol polyphosphate-4-phosphatase type II B)
- UBQLN2 (ubiquilin 2)
- C2CD2 (C2 calcium dependent domain containing 2)
- STIMATE (STIM activating enhancer)
- INTS3 (integrator complex subunit 3)
- ADGRE5 (adhesion G protein-coupled receptor E5)
- HERC6 (HECT and RLD domain containing E3 ubiquitin protein ligase family member 6)
- PNKP (polynucleotide kinase 3'-phosphatase)
- CHN1 (chimerin 1)
- DYRK3 (dual specificity tyrosine phosphorylation regulated kinase 3)
- STK10 (serine/threonine kinase 10)
- SYNE2 (spectrin repeat containing nuclear envelope protein 2)
- CIAO3 (cytosolic iron-sulfur assembly component 3)
- MYLK (myosin light chain kinase)
- LCN2 (lipocalin 2)
- CDC45 (cell division cycle 45)
- MAP7 (microtubule associated protein 7)
- B4GALT6 (beta-1,4-galactosyltransferase 6)
- CD200 (CD200 molecule)
- KDM5A (lysine demethylase 5A)
- DCUN1D4 (defective in cullin neddylation 1 domain containing 4)
- FIRRM (FIGNL1 interacting regulator of recombination and mitosis)
- CXCR4 (C-X-C motif chemokine receptor 4)
- HLA-DRA (major histocompatibility complex, class II, DR alpha)
- FZD7 (frizzled class receptor 7)
- ELP5 (elongator acetyltransferase complex subunit 5)
- YTHDC1 (YTH N6-methyladenosine RNA binding protein C1)
- H2BC12 (H2B clustered histone 12)
- PLSCR3 (phospholipid scramblase 3)
- METTL4 (methyltransferase 4, N6-adenosine)
- CCL2 (C-C motif chemokine ligand 2)
- SYNM (synemin)
- NAP1L2 (nucleosome assembly protein 1 like 2)
- KCNK1 (potassium two pore domain channel subfamily K member 1)
- SUSD5 (sushi domain containing 5)
- SEMA3E (semaphorin 3E)
- RIPPLY2-CYB5R4 (RIPPLY2-CYB5R4 readthrough)
- USP24 (ubiquitin specific peptidase 24)
- MAGEA4 (MAGE family member A4)

Decreased expression (37):
TRIB3, CCNB2, OXA1L, ZMIZ1, TM9SF3, HSD17B11, TIMM9, IARS2, ITFG1, UGDH, KDM3A, FBXL12, HERPUD1, CD320, COG2, CASP7, FIS1, CHMP4B, DNAJA3, NR2F6, IDH1, RRP12, PCK2, AKR7A2, BECN1,
PEG10, ERBB2, SHARPIN, SNX11, TLE1, HS6ST1, TWF2, DMTN, WASHC4, ASAH1, HYOU1, GNAS
